# pancreatic invasive intraductal papillary-mucinous carcinoma DOID-8150 human GSE19650 sample 610

Organism: Homo sapiens
Source: Enrichr library Disease Perturbations from GEO
Set type: genes differentially expressed in disease samples or models against controls
Resource: http://www.ncbi.nlm.nih.gov/geo/

Up-regulated or higher (352):
ABHD17C, ACTR3, ADAM10, ADAR, ADM, AFG3L2, AGR2, AGR3, AHR, AKR1B10, AKR1C3, ALG2, ANKRD36B, ANXA1, ANXA2, ANXA2P2, ANXA3, AP3S1, ARF4, ARL6IP1, ASAP2, ASS1, ATP10B, ATP1B1, ATP1B3,
ATP5F1C, ATP5F1E, ATP5MC3, ATP5ME, ATP5MG, ATP5MK, ATP5PF, ATP5PO, B2M, BACE2, BCL10, BIRC2, C12orf75, C19orf33, C4BPA, CA12, CA2, CALM2, CAP1, CAPN2, CAPN8, CCL20, CD164, CD55, CDH1,
CDH17, CEACAM5, CEACAM6, CFL1, CHMP5, CKS2, CLDN18, CLRN3, CMC2, CMPK1, CMPK2, COX4I1, COX5A, COX6A1, COX6B1, COX6C, COX7A2, COX7B, COX7C, COXFA4, COXFA4L3, CREG1, CRNDE, CSTA, CSTB,
CTSE, CTSH, CXADR, CXCL5, CYCS, CYFIP1, CYP3A5, CYP4F3, CYSTM1, DCAF6, DHRS9, DMBT1, DPM1, EFNA1, EGLN3, EIF1AX, ELF3, EPCAM, ERO1A, F11R, F2RL1, F3, FAT1, FCGBP, FDFT1,
FHL2, FXYD3, GABRP, GALNT7, GBP3, GCNT3, GDA, GGCT, GLO1, GLRX, GNE, GNG5, GPRC5A, GSKIP, H2AZ1, H2BC12, H3P6, HDAC1, HEPH, HIF1A, HIGD1A, HINT1, HMGB1, HMGB2, HMGN1,
HNRNPA1L2, HNRNPH1, HOXC6, HSD17B11, HSP90AA1, HSPA1A, HSPE1, IARS1, IDH1, IER3, IFI27, IFITM1, IMPA1, INAVA, ISG15, ITGA6, JTB, KARS1, KDELR2, KHDC4, KLF4, KPNA2, KRT18, KRT6B, KRTCAP2,
LCN2, LDHA, LGALS3, LGALS4, LIMA1, LOC100505497, LOC100507328, LRRC8A, LY75, LYZ, MAL2, MANSC1, MAPK6, MARVELD2, MELK, MGAT4B, MGST2, MIA, MIR21, MKNK2, MLPH, MMP7, MRPL3, MRPS21, MRPS24,
MSMO1, MT-CO1, MT-CO2, MT-ND3, MT-ND4, MT-ND6, MUC1, MUC13, MUCL3, MYD88, MYL12B, MYO5C, NACA4P, NDRG1, NDUFA12, NDUFA6, NDUFAB1, NDUFB2, NDUFB5, NDUFS2, NDUFS5, NDUFS6, NEAT1, NET1, NLRC5,
NME7, NMU, NOP58, NPTN, NQO1, NUSAP1, OAT, OCIAD2, OLFM4, PARP12, PCLAF, PGAM1, PGK1, PI3, PIGR, PIK3C2B, PITPNB, PLAC8, PLS1, PLS3, PPA1, PPIA, PROM1, PRR15L, PRRC2C,
PSMA4, PSMB4, PSMC6, PSMD14, PSME2, PTP4A2, PTTG1IP, RAB11A, RAB11FIP1, RAB13, RAB5IF, RAC1, RALA, RAP1B, RASSF3, RASSF6, RBBP7, REG4, RHPN2, RNF128, RNF183, RPL24, RPL27, RPL32, RPL37A,
RPL39, RPL41, RPN2, RPS11, RPS20, RPS21, RPS29, RPS8, RPSA, RRM2, S100A10, S100A16, S100A4, S100P, SAMD9, SAT1, SCD, SCP2, SDC4, SDCBP, SDR16C5, SEL1L3, SEPHS2, SERINC5, SFN,
SH3RF1, SLC25A25-AS1, SLC26A9, SLC35A1, SLC40A1, SLC6A14, SLIRP, SLPI, SNRPG, SOD1, SOSTDC1, SPINK4, SPINT2, SPRR1A, SQOR, SRP9, ST6GALNAC1, STARD7, STAU1, STK24, STK39, SULT1C2, SUMO1, TACSTD2, TALDO1,
TAX1BP1, TAX1BP3, TCIM, TCN1, TFF1, TFF2, TFF3, TFRC, TJP1, TM9SF2, TMA7, TMBIM1, TMBIM4, TMC5, TMEM14A, TMEM45A, TMEM45B, TMPRSS3, TMSB10, TNFRSF21, TOMM5, TOX3, TPI1, TPT1, TSC22D1,
TSPAN8, TST, TUBA1C, TUBA4A, TUFT1, TVP23B, TXN, UBB, UBC, UBE4A, UGCG, UPK1B, UQCR11, UQCRH, UQCRQ, VEGFA, VMP1, VNN1, VOPP1, WDR45B, XIST, YTHDF1, YWHAB, YWHAG, ZG16B,
ZMPSTE24, ZWINT

Down-regulated or lower (247):
RGS1, CPE, EIF3D, TIMP1, BNIP3, SCG5, CTHRC1, UFC1, DUSP1, REG3A, SH3BGRL, SFRP2, CHRDL1, GOLGA8H, FSTL1, BEX5, SPARC, PRDX4, RPF2, TIMP2, PDK4, LTBP1, MT1H, FTH1P5, RPS9,
MAFB, CCN1, GMNN, TCEAL4, IRF2BPL, NNMT, NCOA4, EIF3CL, IL1R1, PPY, EGR1, EEF1A1, RPS3A, HLA-DRB1, RPL12, ITGBL1, PABPC1, VIM, PNLIP, CAV1, SPARCL1, FBL, HSPA8, PDLIM1, TDP2,
RPL13A, CD81, LDHB, BGN, CFC1, CHGB, RPL8, MMP1, RPLP1, RPL17, MT1X, CPA2, CCDC80, CCNG1, CPB1, EIF3L, REG1A, CLU, RPL13, NME1-NME2, LGALS1, SST, BEX1, RPS5, RPL36A,
TMT1A, RPS17, CUZD1, FTL, CSRP2, SGK1, NUCB2, MT2A, TCF4, C7, SULF1, SPINK1, NACA, MT1E, REG1B, TXNIP, TIMP3, EIF3E, RPS2, COL3A1, RGS5, CD63, PRSS1, NAP1L5, LUM,
KLK1, COL5A2, IGFBP3, IFITM2, RPL5, CTRB1, CLPS, SNX3, RPLP0P6, COL1A2, FN1, RPS6, HLA-DRA, CCN2, SERPINI2, REG3G, KCTD12, GJA1, MTCH1, SERPINF1, SRGN, SLC25A6, SLC30A8, RNASE1, C6orf62,
ANP32B, DEK, CPA1, RPL36, DSP, RPL26, MT-ATP6, TTR, PRSS3P2, RGS2, DEGS1, EIF3F, RPS3, CELA3B, TXNDC5, RPL7A, RTN4, PDGFRA, EFEMP1, HERPUD1, RPL28, COL1A1, CTRL, RASD1, GABARAP,
SYCN, C3, EIF1, PNLIPRP1, ABAT, PGC, CTRC, C1S, RPS4Y1, INS, CRISPLD2, APOLD1, RPS18, MT1G, MT1F, BEX3, ECI2, ASPN, RPL6, IGK, PTGER4, CELA2A, HLA-DRB5, SFRP4, RPS12,
COL6A3, RPL7, PLA2G1B, AMY1A, TGFBR3, PALLD, RPS4X, FBN1, MGP, RARRES2, CTRB2, RPL11, RPL29, GCG, CFH, GP2, FKBP5, MT1HL1, CELA2B, RPL34, MYH10, CYAT1, COL4A1, VCAN, CYBRD1,
CD99, CHSY1, EEF1G, GNAS, JCHAIN, DCN, RPL13AP6, RPL4, TUBA1A, CELA3A, PRNP, H4C3, ERP27, CELP, NOP53, PNLIPRP2, RPL3, ACTA2, RPS13, FGL1, EPB41L4A-AS1, RPL22, SLIT2, ERO1B, C6,
PARK7, SELENOP, TMED6, C11orf96, SRPX, EEF1B2, PRSS3, APOD, COL15A1, CSDE1, PRSS2, ANXA4, FERMT2, RPL15, LOC100505584, FTH1, CEL, H3-3B, IAPP, PPIB, THBS2, IGFBP7

Study: GSE19650
